Organism: Homo sapiens
Source: Enrichr library RNAseq Automatic GEO Signatures Human
Set type: genes differentially expressed between conditions of a GEO RNA-seq study

Up-regulated or higher (250):
CACNG4, CRYBG1, SYTL5, NDC1, LRRN3, APOE, NEK2, IL13RA2, ADGRD1, WNT10A, IL10RA, TFRC, CREB5, SLC12A7, DCBLD1, FNBP1L, SLC7A11, SLC35F2, SASH3, DUSP5, MOV10L1, VEGFC, MTUS1, C3orf70, TLR4,
DUSP4, ELOVL2, MYEF2, IL1A, ARHGDIB, AGA, F2RL1, TTC8, HOXD13, IGFBP5, ADGRL2, MOXD1, DLGAP5, CXCL1, CENPE, QPCT, HLA-B, SPDL1, SP9, MLLT11, SFRP1, PCDH10, SLC38A11, COL8A1, MYBL2,
PMAIP1, SAMD5, CACNA2D1, TRIM16L, CD3E, DYNLT3, BUB1B, MCAM, CYP2S1, CFH, PTBP3, CADM1, HECW1, APOL6, SBSPON, MAP2, PI15, CD274, TNFRSF6B, IKZF1, TTC9, TNFSF18, TGFB2, KIAA0040, GUCY1A2,
F13A1, ANP32E, INPP5F, ABCB4, RUNDC3B, SLC38A4, TFAP2C, PTGS2, HOXB2, S100A9, RASGRF2, RNF157, SPESP1, EDN1, IL1B, STMN3, KIF21A, MITF, KCNN2, GREB1L, SRPX2, TYROBP, SKA3, CPXM2, DIRC3,
MAOA, FILIP1L, GABARAPL1, RNF182, DACH1, MMP1, SGIP1, NEDD4L, POSTN, OIP5, PDE1C, ARL6IP1, FOXF1, BAMBI, CD5, GALNT5, ARMCX2, DUSP6, A2M, IGHA1, SRGN, PLPPR4, MFHAS1, HLA-DMB, KLHL23,
NPAS3, NCAPH, PDZD2, CDH4, CCDC14, ADORA2A, TRO, C3, RGS7, ZNF804A, SUSD5, NFKBIZ, ACTG2, NCOA7, CDCP1, MGARP, IGFBP7, SEMA4D, OLR1, CLDN1, CXCR4, SCN9A, ARHGAP4, LILRB2, SLC4A3,
TMTC1, CYP7B1, C21orf91, NFE2L3, TSPAN14, AC013461.1, CXCL8, COL4A5, NTN4, GPRC5B, EFNA1, NEFH, SPECC1, GOLM1, MET, EBI3, AC009133.22, S100A8, LCP1, SLFN12, PPP1R16B, HLA-DRB1, CPXM1, INSYN1, MPEG1,
NMNAT2, PLAU, SLC20A2, LPAR6, KRT7, DAPK1, HSD17B2, EREG, GAREM2, ICAM1, APBA2, ZIC1, ABCB1, LGALS3BP, HLA-DRA, CSF2, PRXL2A, ITGA11, TES, PIK3R5, B4GALT6, PLPP7, APBB1IP, F2RL2, BMP2,
ZDHHC2, GNAO1, DLL4, MAPK8, RGS1, SIX2, CD36, DIO2, SH3GL2, PIK3CD, LYZ, GBP3, PDGFD, CHRM2, CD74, TRIM16, DOCK2, ERAP1, BHLHE22, PRNP, TPD52, PDZD4, TMEM176A, NCAPG, LRRC1,
CTSS, ADAMTS12, GOPC, PREX2, CLSTN2, CDK1, HOXC13, RASGRP3, IGKC, TMEM176B, CKAP2L, SYNPO2, PCDH17, RENBP, RARB, TRPA1, HLA-DPA1, EDNRB, PPM1H, P3H2, TNFRSF19, PROB1, RIPK2, CCNB1, HLA-DRB5

Down-regulated or lower (250):
CARD9 SLC6A17 KRT33B PCYT2 SEL1L3 MASP1 SULF2 CYP27A1 CTSB ADAMTS7 ZDHHC8BP NTF3 MVP ZNF219 CPM SAA2 ENPP2 ULBP1 HOXC10 MXRA8 CHRD EEF1A2 SFRP2 FST ARPC1B
LTB4R HSPA1A TNNT1 PDPN STAC UCP2 RRBP1 JCHAIN MYL5 CLEC11A CAPN3 CRIP2 C1QTNF5 SORBS3 PPME1 TCEA2 MDK SLC44A1 WFDC1 TMEM119 PLPP2 THY1 ISLR GFRA1 NPDC1
CDA SH2D5 IMPA2 INAFM1 PRKAR1B SACK1H CCDC152 OPLAH CDC42EP2 SEZ6L2 RSPO4 COL5A3 FHOD3 FMOD IGFBP6 SOD3 OBSCN LTBP3 SELENBP1 KCNK2 NTNG2 ABCC9 EPHB6 KCNJ8 PCBP3
SLC38A5 NDRG1 ANKRD2 TMEM121 SLC4A11 SLC67A1 STEAP2 ARHGEF4 UNC5B PLPPR3 PTGES SNTA1 MMP11 SH2D4A TSPAN11 H3C10 TBX2 TBX4 ADAMTS14 MFAP5 PTK2B CACNG7 CFB SOX6 IGFBP4
DENND2D EPS8L1 SAA1 PDGFA GCNT1 OLFM2 LRATD1 HTRA1 MACIR WNK4 HTRA3 TM7SF2 C1R PRSS3 SELENOP SMARCD2 AMPH TINAGL1 TCEA3 IRX2-DT HAND2 IRX2 COL18A1 ALDH3B1 TRIM7
GSTO2 NFIC PCDHGC3 CRYAB DMKN EYA2 KRT15 FOXL1 EHBP1L1 COLEC12 CREB3L1 EPDR1 TGFBR3L SERINC2 CCL8 KRT34 ALDOC CSDC2 OLFML2B MAF SCN1B HSPB1 CPT1C LTBP4 CERCAM
SVEP1 SIPA1 MICAL1 APLP1 MGST1 SLC25A23 FOXP4 LDOC1 CEND1 SSC5D OSR1 RADIL DAB1 MATN2 FEZ1 SERPING1 KAZALD1 SERPINB7 CLIP3 GPR153 BMPER GRIN2D GPC6 KIAA0930 CDC42EP5
P4HA3 SLC49A3 CEBPD CXCL12 CPA4 PNPLA2 MSX1 CACNA1A FXYD1 COL16A1 SHROOM3 DHRS3 GGT5 ZNF703 SCARF2 ATP10A EML3 MAPK15 GHDC MAP1A STAP2 KRTAP1-5 TMEM130 PHYHD1 HSD3B7
GABRA5 STEAP3 SLC7A8 REEP2 ELFN1 SDC1 CBX8 PRELP PGGHG LOXL3 MMP3 GIPR HSPA1B NTNG1 CROCC INHBA ZDHHC1 LMOD1 HSPB6 CCDC188 ZSCAN18 SLC27A3 RTL8B TFAP4 ALDH1A1
CD248 NFASC PLEKHA4 TMEM255B SLC8B1 CELF2 PCOLCE DHCR24 HOXC6 IRF6 ARL2 KRT19 MN1 CHST15 HDAC10 TNS2 PODNL1 RECK IRS2 CRISPLD2 ACTN4 IDUA IGFBP3 ATP2A3 C1orf21

Gene set: 1K27 Nhej Antagonizing Fancd2 GSE98768 1
Study: GSE98768
